Organism: Homo sapiens
Source: Harmonizome dataset CMAP Signatures of Differentially Expressed Genes for Small Molecules
Set type: small molecule perturbation
Association: gene-small molecule associations by differential expression of gene following small molecule perturbation
Measurement: gene expression by microarray

Increased expression (99):
- DTNA (dystrobrevin alpha)
- BRAP (BRCA1 associated protein)
- SLC17A2 (solute carrier family 17 member 2)
- BMPR1A (bone morphogenetic protein receptor type 1A)
- DNAL4 (dynein axonemal light chain 4)
- NGLY1 (N-glycanase 1)
- TMEM242 (transmembrane protein 242)
- HLA-DPA1 (major histocompatibility complex, class II, DP alpha 1)
- ARHGAP44 (Rho GTPase activating protein 44)
- RNF122 (ring finger protein 122)
- RPS14 (ribosomal protein S14)
- CA12 (carbonic anhydrase 12)
- FAM149B1 (family with sequence similarity 149 member B1)
- RRN3P1 (RRN3 pseudogene 1)
- NPIPB3 (nuclear pore complex interacting protein family member B3)
- ZNF767P (zinc finger family member 767, pseudogene)
- DRC8 (dynein regulatory complex subunit 8)
- RRAGD (Ras related GTP binding D)
- MAST2 (microtubule associated serine/threonine kinase 2)
- FLT4 (fms related receptor tyrosine kinase 4)
- ALDH4A1 (aldehyde dehydrogenase 4 family member A1)
- B3GNT4 (UDP-GlcNAc:betaGal beta-1,3-N-acetylglucosaminyltransferase 4)
- PRKCH (protein kinase C eta)
- PAPOLG (poly(A) polymerase gamma)
- HSF2BP (heat shock transcription factor 2 binding protein)
- LMAN1 (lectin, mannose binding 1)
- CUL7 (cullin 7)
- GOSR2 (golgi SNAP receptor complex member 2)
- ESR1 (estrogen receptor 1)
- MUC3A (mucin 3A, cell surface associated)
- FST (follistatin)
- MTMR2 (myotubularin related protein 2)
- PPP1R14D (protein phosphatase 1 regulatory inhibitor subunit 14D)
- OBI1 (ORC ubiquitin ligase 1)
- ZNF771 (zinc finger protein 771)
- NR4A1 (nuclear receptor subfamily 4 group A member 1)
- PSKH1 (protein serine kinase H1)
- MAPK8IP1 (mitogen-activated protein kinase 8 interacting protein 1)
- PIK3IP1 (phosphoinositide-3-kinase interacting protein 1)
- CRTC1 (CREB regulated transcription coactivator 1)
- TRAK1 (trafficking kinesin protein 1)
- TMEM259 (transmembrane protein 259)
- RRP1 (ribosomal RNA processing 1)
- BTRC (beta-transducin repeat containing E3 ubiquitin protein ligase)
- ATP2B4 (ATPase plasma membrane Ca2+ transporting 4)
- SPRY2 (sprouty RTK signaling antagonist 2)
- ZFYVE26 (zinc finger FYVE-type containing 26)
- SLC49A3 (solute carrier family 49 member 3)
- FAM184A (family with sequence similarity 184 member A)
- MTARC2 (mitochondrial amidoxime reducing component 2)
- CES3 (carboxylesterase 3)
- DCAKD (dephospho-CoA kinase domain containing)
- NUP62CL (nucleoporin 62 C-terminal like)
- ZNF821 (zinc finger protein 821)
- IKBKB (inhibitor of nuclear factor kappa B kinase subunit beta)
- MYL12A (myosin light chain 12A)
- GPR37 (G protein-coupled receptor 37)
- NRGN (neurogranin)
- TM2D1 (TM2 domain containing 1)
- HFE (homeostatic iron regulator)
- NEB (nebulin)
- ITFG2 (integrin alpha FG-GAP repeat containing 2)
- MLN (motilin)
- BTF3P11 (basic transcription factor 3 pseudogene 11)
- FBLN1 (fibulin 1)
- NDRG2 (NDRG family member 2)
- UTP25 (UTP25 small subunit processome component)
- ELL (elongation factor for RNA polymerase II)
- CDC14A (cell division cycle 14A)
- DNAJA4 (DnaJ heat shock protein family (Hsp40) member A4)
- FRMD8 (FERM domain containing 8)
- ZNF250 (zinc finger protein 250)
- HLCS (holocarboxylase synthetase)
- ZNF446 (zinc finger protein 446)
- COL1A1 (collagen type I alpha 1 chain)
- DNAJB5 (DnaJ heat shock protein family (Hsp40) member B5)
- SNCG (synuclein gamma)
- SLC24A1 (solute carrier family 24 member 1)
- ERMAP (erythroblast membrane associated protein (Scianna blood group))
- RIN3 (Ras and Rab interactor 3)
- NT5E (5'-nucleotidase ecto)
- PRKAA1 (protein kinase AMP-activated catalytic subunit alpha 1)
- RECQL5 (RecQ like helicase 5)
- NOCT (nocturnin)
- PLK3 (polo like kinase 3)
- RHOH (ras homolog family member H)
- CCPG1 (cell cycle progression 1)
- SMCHD1 (structural maintenance of chromosomes flexible hinge domain containing 1)
- GGA1 (golgi associated, gamma adaptin ear containing, ARF binding protein 1)
- WWP2 (WW domain containing E3 ubiquitin protein ligase 2)
- MRC2 (mannose receptor C-type 2)
- POFUT1 (protein O-fucosyltransferase 1)
- CRISP2 (cysteine rich secretory protein 2)
- MBD1 (methyl-CpG binding domain protein 1)
- FBXO2 (F-box protein 2)
- CDC42BPA (CDC42 binding protein kinase alpha)
- RNFT2 (ring finger protein, transmembrane 2)
- MTA2 (metastasis associated 1 family member 2)
- CTDSPL (CTD small phosphatase like)

Decreased expression (99):
SIDT1, PLEKHA6, APOD, ARHGAP4, ARHGEF17, PACS1, SERPINA5, ARHGEF1, SPRYD7, ABCC4, KCNK15, PLEKHM2, IFI35, SEMA4D, RAD54L2, CSF1R, SULT2B1, UBQLN4, ZNF205, JMJD4, LRP3, GABRB2, MYL5, PHEX, PLEKHB1,
PROCR, PPIP5K1, VWA1, CRY2, C21orf91, LHPP, FADS2, HTR1E, SLC12A6, VPS9D1, PMEL, NLRX1, FZD4, TLN1, KBTBD11, FOXN2, MYO1D, WDR62, SNAI2, DNMT3A, FGL1, KCNN4, CYP17A1, IL22, DEF6,
TCTN1, TESC, SLC36A1, SERPINF1, C1orf105, LDAF1, ZFHX3, PRSS16, EYA2, EPB41L5, ZNF442, MTHFSD, TANC2, CORT, SLC38A12, FSTL3, HSD17B11, RNF25, DOC2A, H2AC14, PRKCE, RNF39, PTPRU, ITPKB, FOXRED2,
C19orf73, RHOF, SND1-IT1, PDK1, MOGS, CSTA, PDLIM2, CCT6B, CCZ1B, FBXO31, CST6, RNF43, SLCO2A1, PRMT7, SLC7A9, VGF, LZTR1, STIM1, NKX3-2, HERC6, TTLL1, SLC25A23, GSTA4, PITX2

Gene list: trimethobenzamide-1502
